Gene set: ZDHHC17
Organism: Homo sapiens
Source: Harmonizome dataset CM4AI KOLF21J CRISPRi Gene Perturbation Atlas
Set type: gene perturbation
Association: gene-gene perturbation associations by differential expression of gene A following perturbation of gene B
Measurement: gene expression by RNA-seq
zinc finger, DHHC-type containing 17.  (NCBI Entrez Gene Database, 23390)

Increased expression (362):
MYO7A, PCDHA11, STAC2, KLK4, ILDR2, PTGER4, PTPN22, CYP4Z1, ACSBG2, ELOVL2, IFI6, SULT1A2, COL17A1, KCTD11, KCNK7, MYT1L, C11orf96, ZBTB12, GAPDHS, SYPL2, ABTB1, GGACT, SV2C, CERCAM, ALX3,
CD101, MAP1A, APOA1, DCST1, SLC7A14, NFE2, MAFA, PRSS21, VENTX, SIAE, SERPINB4, SLC13A5, SNAP91, SOX18, CFAP53, SLC22A4, HORMAD2, SLC4A9, RIMBP2, DRICH1, TMEM191C, MBLAC1, ATG9B, SPOCK2, SLC6A2,
TIE1, CDH5, ZNF491, COLEC10, MUC6, SLC26A7, NIPSNAP3B, SCN2B, ALOX15, SPINK6, AKR1C2, SERPINE3, LMO2, SERTM1, LMO1, NLRP10, LCN10, GLRA3, MOGAT3, SLC37A2, PRSS36, PTK6, PLK5, PLK3, TBATA,
FOXJ1, NPIPA7, IDUA, C1orf141, CORO6, ATP1A4, LOC105378220, PTH2, BMP8B, GLIS1, SLC16A6, C6orf58, PIBF1, FBXO4, REM2, SERF1A, GADL1, ZNF879, GUCY2D, LBX2, CATSPERT, ELFN2, GIPC3, OTOF, RAG2,
CNNM1, MYH6, ZNF221, AHNAK2, OR6F1, ENKUR, BDKRB1, RASD2, TSPAN1, OR52E5, GPR37L1, LY6H, CES4A, PSPN, SPATA31G1, CIMAP2, TEX53, SPEGNB, LINC02762, IHO1, CFAP276, UBE2L5, SLC49A3, CALHM5, HJV,
CCN5, MYL11, TMEM275, CFAP65, GPAT3, REP15, POU2F3, NPIPB7, LGALS7B, TFPI, TNFSF13B, RHOXF2, GGTLC2, COX7A1, TAS2R31, P2RY2, FAM186A, TARP, GJA5, OR5P3, PLEKHG7, LDHD, ALK, NAPSA, SP140,
CYP3A7, GPR85, OR10AG1, TAS1R2, SCART1, PLB1, UTS2, CACNG2, CDKN2C, TMEM179, CCDC121, INSRR, SEMA3G, C1QL4, ARHGEF38, SLAMF1, TLR7, TNFRSF13B, NPB, PRH2, GNG8, ESAM, CHRNA4, IGF2, IGF1,
SMIM22, MBOAT4, NPIPB15, RPA4, TTC16, ZFP92, CLUL1, OCM, FERMT3, DNAJC28, OR13A1, GDPD4, EPHA5, ARL13A, ITGB2, PRSS50, ANKRD62, FGB, ONECUT2, COL6A1, MR1, DRD3, BTNL2, POU2AF1, IRGM,
MAB21L1, CPSF4L, ANKRD63, MAB21L3, CLEC4E, SLC6A13, NIPAL4, PCDHGA3, FOXE3, TCEA3, RAD21L1, ZNF703, RNF128, ITGAM, EDN1, OPRK1, CDC20B, CNGB3, BCO1, VWA3A, FBP1, GPR61, UBTD1, KCNK13, TAS2R43,
ADRA2A, ANXA1, GBX2, GREM2, OPN1SW, PCSK4, NELL1, CLNK, EVI2A, IL17B, EIF4E1B, FLT4, TWIST1, EYA4, FCGR3A, IQSEC3, GJC2, ZNF648, IL17C, PTPN7, CLCNKB, TMEM45B, SLC22A31, ADGRL4, RGS4,
ZNF534, TSPAN16, INSL6, QRFP, ADAP2, PIK3C2G, RNF222, SERPINB5, PCDHAC2, LAMB4, PTCRA, CD8A, CHAD, RHAG, LCP1, MLC1, CASQ2, TECRL, KCTD16, RPUSD4, KLHL4, TIMM8A, IBTK, UQCC1, EXOC1,
DGKI, IGF2R, ZC3H11A, WNT5B, MITF, GPKOW, NFKB2, ADCY10, RB1, BRD3, TNFRSF1B, GPR161, TFAM, PPM1D, BAIAP2L1, EIF4A2, TMEM204, NANOS1, PNCK, CATSPERE, NOMO1, FBXL6, IFIT3, STK11IP, TNS1-AS1,
ARMH1, ZSCAN16, AKAP5, CCDC91, TP53BP2, CDR2L, TCHP, PHAF1, RBM27, ZBTB8A, PDGFRB, NUDT4, GNA11, USP13, PAK1, R3HCC1L, ZKSCAN7, PHF2, ABCB4, POLR2J3, LRRCC1, TNPO1, USP10, TMEM47, MARCHF3,
CEP43, MRGBP, BICC1, ZNF394, DOLPP1, RHBDD3, SEMA3C, ARHGAP6, BTBD1, FARP1, C9orf85, XKR8, RYBP, CASP3, GLIPR2, NPHP1, TTC39A, TNNT1, CUTC, KLHL5, IPO4, SPC25, TMEM192, UBE4A, PSME4,
TGDS, NAE1, CECR2, USP38, TRAPPC13, PRKCSH, PAQR5, TMSB15B, NAXE, TXNDC5, UBA2, ZNF770

Decreased expression (164):
HYI, ZDHHC17, RFESD, CPS1, DPPA3, SRR, LRRC36, ZNF284, ADM5, DUSP28, MICAL2, PCDHGB1, EBF1, VILL, GALC, ACSF3, PCOLCE2, NECAB2, RGPD1, FSCN3, SURF2, TNFAIP6, NPR2, ZNF555, CCDC63,
ANKRD18B, LIX1L, UPB1, C17orf78, PRICKLE3, ATP6V1C2, KLRB1, YIPF5, PRADC1, ZNF577, ZNF28, CTSO, FAS, PACSIN1, HSH2D, CMKLR1, MASP1, COL24A1, BCL3, POLDIP3, NT5DC4, SLC25A18, PCDH19, SMAD9, SOX21,
GGT1, CEL, NEIL1, MAZ, DNAJB9, BASP1, UBTF, TYW2, ATP6V0E2, SHISA5, H2BC12, JPH2, FAM162B, ENTPD5, TP53BP1, EIF2B4, SCAF4, UQCRFS1, PWP1, KAT14, NUP133, NTF3, TXNRD3, MBNL3, ZCCHC9,
ZNF442, PCBP1, PHLPP2, FGD1, CAMK2N2, KIAA1614, B3GNT7, PTRHD1, APMAP, NTS, TMEM65, PTPRE, NPY1R, KLF11, ATP13A2, MBOAT7, VPS50, KLHDC8B, FGD6, STX2, PPAN, TADA1, SOX5, PHACTR4, DSCC1,
ADAM15, ATP11A, DRG1, STAC, MCM6, VCPKMT, MORN1, PPP1R42, HLA-F, NT5M, NID2, SERAC1, SLC25A5, ARID4B, LYRM4, TJAP1, SERPINB1, XKR9, CD70, CELSR3, TBC1D9, SLC45A3, STAG3, EXOC3L2, RAPGEF3,
HRH3, RTBDN, TMEM81, RORA, TSPAN13, OAT, PSEN2, RFK, QTMAN, RPL26, SACK1H, KIF18B, RDH14, GLE1, HSD17B12, ZCCHC10, TMEM80, POLR1D, PARD6A, DNAJC27, PPP1R13L, OTUD5, SLC44A3, EPHB2, ANK3,
SPAG7, ZNF530, WWP2, DAP3, UBA3, KIFC1, MPHOSPH6, ANXA7, ETV3, ATP7A, ZNF665, NIP7, DCBLD2, CSTB
